Organism: Mus musculus
Source: Enrichr library RNAseq Automatic GEO Signatures Mouse
Set type: genes differentially expressed between conditions of a GEO RNA-seq study

Up-regulated or higher (250):
Lrrc74b, Sap130, Arsg, Gm5859, Vsig2, Hirip3, Nprl3, E2f8, Gm3002, Igfn1, Zfyve28, Meox1, Tnfrsf18, Clca4c-ps, Gm14042, Flt3, CT868723.1, Alpk1, Zfp385b, Vamp1, Stac2, Ifit2, Abhd18, Cfap99, Per1,
Gm2163, Pou6f2, Usp2, Zmat1, Cacna2d4, Gm8810, Rasgrp3, Cdsn, Myo1b, Zfp473, Gimap6, Mlip, Oxsr1, Scn1b, Casz1, Fbxo32, Abca8b, Prox2, Cdkl1, Kpna2, Nefh, Gm13233, Acad10, Inf2, Nudt17,
Lrrc39, Efcc1, Sytl1, Mroh5, Arg2, Ttc23, Egfl8, Sun1, Apol8, Nat8l, Slco1a4, Arhgap8, Hipk4, Otoa, H4c16, Plb1, Ccl27al, Ggt1, Kcnc3, Lrrc71, Rbfox3, Osbp2, Stard6, Pld5, Fancg,
Zfand1, Vmn2r84, Vwa7, Gm13302, Atrip, Epas1, Hlf, Pygm, Ankrd35, Myo18b, Ffar1, Arhgef25, Rs1, Ror1, Hbq1a, CR974586.6, Gata2, Camk2g, Sfxn2, Plxdc1, CR974586.1, Gm10601, Nr1d1, D630044L22Rik, Stk38l, Nek11,
Rnf207, Smim40-ps, Ccdc63, Tusc1, Gm9821, Gmnc, GM17420, Pcdhgb2, Dlec1, Bst1, Gm13301, H2-T10, R3hdm1, Slco4a1, Srpk3, Sec16b, Gm21244, Ifit3b, Gm17081, Gm3962, Prrt2, Fastkd3, Lrrc27, Nhsl3, Dll4,
Hapln4, Gm4925, Cux1, Pamr1, Il15ra, Spata6l, Pls1, H2-Q10, Cabyr, Fam222b, Syt2, Adgra3, Ttc39a, Pnpla1, Ctf2, Arr3, Tpm3-rs7, Gpcpd1, Cds1, Trim30d, Ctxnd1, Alms1-ps2, Lgi3, Vmn2r-ps54, Ctnna3,
Zglp1, Gm3373, Atp10b, Gm3629, Slc35c1, Tmem25, Kcnh2, Rad54b, Sarnp, Mfsd2b, Parn, Tgif2-ps2, Yy2, Fads6, Lta, Tnfrsf8, 3110067C02Rik, Btbd19, Parva, Casp9, Adcy7, Pigz, Eml2, Tcerg1, Rbm3,
Cntn2, H2-K2, Plcd3, Stk33, Krt23, Strip2, Mlh1, Spx, Sp6, Gldn, Gm20878, Ambra1, Zfp641, Gm45140, Dnm1, Gm4366, Vegfa, Pcdhga3, Pip5kl1, Rnf144b, Parpbp, Aifm3, Wdr62, Ca4, RP24-77E13.10,
Adam33, Reep4, Sltm, Dusp6, Crlf3, Ahcy, Coro6, Gucy2g, Nefm, H2-M6-ps, Gm6939, Nxpe3, Nox4, Gm44958, Mgst2, Gm10600, Tnfrsf11a, Scube2, Arhgap17, Ciart, Stx2, Gpat3, BC024978, Ccl21d, Gm57858,
Spag5, Hr, Slc26a8, Allc, Atp1a3, Dmc1, Fmo2, Ift54, Cfap74, Sytl2, Nxf7, Dbp, Abcc8, Cirbp, Sgo2a, Tomt, Gm42927, Rft1, Scn4b, Trpm4, Cldn20, Nrg4, Kremen2, Abi3bp

Down-regulated or lower (250):
Lpcat2, Nat8, Serpinh1, C1qa, Rpp25l, Gm14150, Vill, Tceanc2, Mrc1, Foxc2, Kcna3, Myo1h, Cthrc1, Ppm1h, Cntnap5c, Sla, Sowaha, Ctss, Gatc, Rab43, Gm3636, Ccn3, Ndufs5, Ccr6, Thsd4,
Cdh13, Cbr1, Trp53i11, Adgre1, Phb1, Best1, Gm10039, Vstm4, Ctsc, Serping1, Trim12c, Col3a1, Nxph3, Hbb-bs, Ackr5, Wnt7a, Galm, Ypel1, Gsta4, Tuba1c, Cp, Wnt7b, Rpsa, Gpx8, Txlnb,
Hsd17b8, Tmem128, Zfp605, Col23a1, Grp, Syt17, Abracl, Urah, Runx1t1, Gm9794, Hopx, Gm6568, C1qb, H2-T24, Dio3, Sash3, Ldaf1, Dctn3, Krt73, Fhip1a, Vipr2, Pwwp4a, Slc7a11, Vamp8, Sh3rf3,
H2-T23, Ngb, Stk4, Matn2, Tex15, Unc93b1, Gstm2, Clstn2, Cadm1, Kpna2rt, Taf4, Shisa3, St7, Vrk2, Hbq1b, P3h4, Ca13, Cx3cr1, Lypd1, 4930579G24Rik, Hexa, Arrdc2, Dok5, Tnfsfm13, Cyp1b1,
Gm5620, Rhcg, Cyp11a1, Cnmd, Hs3st3b1, Slc26a7, Trmo, Pnpo, Six1, Pnma8b, Prg4, Immp2l, Col8a2, Dse, Hebp2, Zscan12, Il11ra1, Lyz2, Gm15772, Gm3696, Capsl, Sema3d, Gm6563, Asgr1, Gm6210,
Zic1, Gm3468, Gm9722, Pla2g7, P2ry13, 1700010I14Rik, Itih2, Gm2237, Gm3512, Ptpro, Sp8, Thbd, Txnl4a, D830030K20Rik, Dock2, Mmp14, Gm14419, Crym, Slc25a17, Adamts2, Tubb2a, Ak4, Ftl1-ps1, Tmed2b, Col5a2,
Anxa2, H2-DMb2, Hexb, Gm8730, Sycp3, Tmem200a, Gja1, Gm3667, Ssbp4, Dnah11, Efemp1, Gm6685, Fgf17, Adra2a, Calb2, H2-T22, Actr3-ps, Tpm3, Aard, Gm21742, Mansc4, Rprm, Hspb7, Pskh1, Gjb6,
Prr15, Gm42791, Gm10355, FUT10, Ehbp1l1, Naip2, Tnfaip8l1, Gm6451, Col1a2, Cd24a, Igf2, Galt, Aldh1a2, H1f2, St6galnac5, Prss56, Tmie, Hpgd, Slc13a4, H2-Eb1, Dcn, Mapkapk3, Olfml3, Nme6, Lox,
1810024B03Rik, C1qc, Csf1r, Cyba, Fbln1, Gm10146, Islr, Fgl2, Ogn, Lhx9, Gm43580, Dcps, Lag3, Slc22a6, Coch, Ifi27l2a, Zfhx3, Fcgr2b, Mboat1, Smpdl3b, Gna14, Cfh, Pex16, Hmgcl, Gaa,
Gm10259, Rps26-ps1, Esr1, Nid1, Xlr3b, Anxa1, Gm12751, Tbc1d12, Col6a2, Slc6a13, Sigmar1, Tnfrsf14, Ly86, Colec12, Clcnka, Abca9, Plac9, Dpysl5, Gjb2, Bhlhe22, Hs3st3a1, Fxyd6, Kcnj16, Ttpa, Bfsp1

Set: Medial Prefrontal Cortex Germ-Free GSE75816 2
Study: GSE75816
